BRD-K38340366_-666_MCF7_6.0_h_10.0_um
Homo sapiens, Harmonizome dataset LINCS L1000 CMAP Signatures of Differentially Expressed Genes for Small Molecules

Set type: small molecule perturbation
Association: gene-small molecule associations by differential expression of gene following small molecule perturbation
Measurement: gene expression by L1000 assay

Increased expression (64):
H2BC5 BCL11A SLC6A8 MTCL1 CA2 SCGB2A1 H3C10 LOX H2BC12L UCHL1 GCH1 JUN CALML4 TIMM22 SPON1 SCG2 SPTSSA RPL31 SAT1 TNNT1 MXRA7 TCF4 MARCHF3 H2BC12 GAL
ETS2 FHL1 ANKRD10 ACKR3 SNAI2 KHDC4 ADM SLC39A14 TMOD1 SCG5 RSL1D1 AZGP1 NT5E IGFBP5 NTRK2 S100A6 GSDMB ASS1 1060P11.3 LOXL2 PRUNE2 GREM1 MT1E CXCL14 H2AC6
CDH17 SLC2A1 CA1 TFF3 H2BC21 H1-2 EIF1AY DPYSL2 MT1X PDE4DIP RAP1GAP2 SCGB1D2 RCAN1 ANGPTL2

Decreased expression (49):
ELF3, BASP1, CEP170, WASHC4, HSPB8, ANK3, QKI, CLPX, INTS3, COL3A1, PRKACB, WSB1, VAMP8, TNFSF10, TACSTD2, S100P, PSIP1, PCM1, CYB561, EFHD1, NRIP1, ALDH1A3, SPATS2L, STAMBP, TSPAN8,
SUZ12, DHRS2, PMM2, KMO, GDF15, ZNF586, SCYL3, MGP, NREP, UPK1B, NFIB, CYP1B1, SLC2A3, JPT1, IFITM3, MINDY1, CD58, SLC19A2, KRT7, GPRC5A, KYNU, DAPK1, LAPTM4B, SNX10
